Gene set: Sertraline-210 mg/kg in Corn Oil-Rat-Heart-1d
Species: Rattus norvegicus
Database: Enrichr library DrugMatrix
Set type: genes differentially expressed in rat or human cells and tissues after a compound
Resource: https://ntp.niehs.nih.gov/drugmatrix/

Up-regulated or higher (303):
Abcf1, Abcf2, Acaa2, Acadl, Acadm, Acads, Acadvl, Ackr3, Acox1, Acta1, Actn2, Adam10, Adam15, Adamts1, Adamtsl4, Adprhl1, Adra1b, Aifm1, Ak3, Amfr, Anp32e, Anxa1, Anxa5, Aoc3, Ap1s2,
Apoo, Arf4, Arf5, Arl1, Arl6ip5, Atic, Atp5f1a, Atp5f1c, Atp5mc2, Atp5pb, Atp5po, Atp6v0b, Bag1, Bag3, Baiap2, Bckdk, Bhlhe41, Bpnt1, Bri3, Bsg, C17h6orf62-ps1, C1qbp, C1qc, Canx, Casq1,
Ccdc80, Ccl2, Ccn2, Ccnt2, Cd36, Cd63, Cdv3l1, Chrna1, Ciapin1, Cisd1, Ckm, Clcn1, Clic4, Clic5, Clk4, Clpx, Cox6a2, Cox7b, Cpd, Cpt1a, Cryab, Cspg4, Csrp3, Cstb, Ctbp1,
Ctsf, Cxcl11, Dcn, Dcxr, Dgat2, Dhrs7c, Dram2, Dsp, Dusp7, Ece1, Echs1, Eef1b2, Eef1g, Egln1, Eif2s1, Eif4a1, Emc10, Entrep1, Esd, Ets1, Faap24, Fabp4, Fam111a, Fam76a, Fat1,
Fgf1, Fgl2, Fhl1, Fitm1, Fitm2, Fkbp5, Fth1, Furin, G3bp2, Gabarap, Gadd45a, Gda, Gdi2, Gfpt2, Glul, Gnpat, Gpihbp1, Gpnmb, Grn, Gstp1, Hand1, Hcfc1r1, Herpud1, Hibadh, Hipk1,
Hk1, Hmga2, Hmox1, Hnrnpf, Hsf1, Hspa4, Hspb6, Hspb7, Hspb8, Ibsp, Ifngr1, Igfbp6, Ino80c, Itgb1, Ivd, Ivns1abp, Jup, Kansl3, Kcnk3, Kiaa1191, Klhl41, Lamb2, Lamp1, Lamp2, Lamtor1,
Larp4b, Ldb3, Lgals3, Lmcd1, LOC100125365, LOC690109, Lrg1, Ltbp4, Map2k1, Mapk1, Me1, Mfge8, Mfn2, Mgp, Mlycd, Mmp14, Mrpl30, Mrpl53, Mtmr6, Mybpc2, Mybpc3, Myl11, Myl3, Mylk3, Napa,
Ndrg4, Ndufb10, Ndufv2, Nexn, Nisch, Nlgn2, Npm1, Nptxr, Nr1d2, P4hb, Pabir1, Pccb, Pcsk6, Pcyt1a, Pde4dip, Pdk1, Pdk2, Pdk4, Pebp1, Pecam1, Penk, Pgam1, Pgap6, Phospho1, Pklr,
Plat, Plbd2, Plec, Plk2, Pln, Pmpca, Pnpla2, Popdc1, Ppfibp1, Ppm1a, Ppm1b, Ppp1cb, Prdx2, Prpf6, Psma5, Psmc1, Ptgfr, Pth2r, Pts, Rab11a, Rab11fip5, Rack1, Ramp2, Rapgef5, Rbbp7,
Rbis, Rbm10, Rere, Rheb, Rmnd5a, Rpl10, Rpl39, Rpl6, Rps15, Rrad, RT1-DMb, Samm50, Schip1, Sdcbp, Sec11a, Sec31a, Selenop, Selenow, Sert1, Sesn1, Setd3, Sf3b3, Sh2b1, Slain2, Slc12a7,
Slc14a2, Slc16a1, Slc25a4, Slc40a1, Slc48a1, Smad5, Snx3, Snx33, Sod1, Sod2, Sorbs1, Sorbs2, Xdh, Sparc, Sptbn1, Src, Srsf5, Stat3, Stradb, Sts, Sult1a1, Swi5, Tarbp2, Tcp1, Tcp11l2,
Tfam, Thada, Tmed2, Tmem14c, Tmod1, Tmt1a, Tnfrsf12a, Tnni2, Tpm1, Tprg1l, Tsc22d1, Tsc22d3, Txnip, Ube2b, Ubr5, Ugp2, Uqcrh, Uso1, Usp48, Vdac2, Vegfb, Wbp2, Wsb2, Ybx1, Ypel3,
Ythdf3, Zfp330, Zfp36l2

Down-regulated or lower (297):
Prdx1 Uqcc2 Tspan3 Bcas2 Dyrk2 Dot1l Tbca Pgk1 Prr14 Arid2 Rxrg Pcbp1 Pxdn Pitpnb Arl2bp Tnfaip1 Ldhal1 Ola1 Sumo3 Lgals3bp Akr1a1 Hspb3 Ndufa5 Ptp4a3 Mrps7
Nrbp2 Tmem11 Cox8b Tmem256 Cd74 Mpnd Ddc Psmd4 Rps10 Ints13 Cav1 Serbp1 Rps20 LOC100910973 Tsc22d4 Tagln Tnni3 Lgals1 Hhatl Ndufb11 Ddi2 Nrep C18h18orf32 Slc25a3 Clu
Htra3 Akr1b1 Ndufb8 Hrg Mdh1 LOC120102456 Pcca Septin4 Fhl2 Lamb1 Slc38a2 Rarres2 Anapc11 Nnt Mrps23 Rps17 Rhoa Sub1 Ppp1r3c Rbm22 Tpt1 Dmac1 Perp Mrps35 Psma2
Sgcb Rpl35a Pdlim3 Nfib Mmp2 Inha Afg3l2 Isyna1 Uxt Ppa1 Eln Tns1 Mtx2 Ankmy2 Vegfa Mef2a Btbd1 Il16 Cops9 Tfrc Acta2 Mrps16 Mmp15 Gpc1 Med1
Sh3bgr HIAT1 Macrod1 Cavin3 Col6a3 Stard7 Txn1 Rnase4 Park7 Plbd1 Cox14 Ddx6 Rnps1 Nme2 Fblim1 Mxd4 Hrc Ndufa3 Obscn Tmem38a Rnf7 Acot13 Calm2 Lamtor2 Laptm4b
Lias Gnb1 Efnb3 Ppp1r14c Gbe1 Uqcrc2 Chtopl1 Inhbe Cmbl Timm21 Lix1l Mcee Idh3g C7h8orf82 Doc2g Ankrd10 C20h6orf136 Tacr1 Tnfsf12 Loxl1 Calm3 Atp5mc1 Lman1 Sdhd Klf9
Rpl12 Pla2g5 Mtch2 Mrpl17 Pkdcc Cs Vdac3 Hmgn1 Etfb Banf1 Lage3 Rps6 Myadm Glod5 Rab3a Hopx Lynx1 Dnajc15 Mavs Dnpep Map4k3 Srp68 Nudt4 Dnajb9 Ndufs7
Coq3 Irf7 Tubb4b Hikeshi Pacc1 Tob2 Ldha Tagln2 Sdhb Pmp22 Vps29 Gypc Coq10a Tnks2 Csde1 Kgd4 Rpl32 Rbpms Cox10 Ldhb Scp2 Bmal1 Tmem263 Ccdc167 Otud4
Lmod2 Ndufb7 Bag2 Gja1 Cycs Mrpl16 Maf1 Atp6v0e2 Snw1 Pecr Alas1 Popdc2 Tcf4 Bzw2 Mrpl27 Kdelr2 Plcg1 Fuom Son Tle5 Copz2 Cdc42 Ndufb5 Mrpl42 Ywhah
Qki Pum2 Bckdhb Psmb3 Smim3 Mrps18b Adora3 Psme1 Plekhf1 Ctnnal1 Atp5mc3 Hbs1l Wdr1 Adprs Mrps18a Kcna2 Trappc2l Sult1e1 Dst Sparcl1 Mrps12 Rbmx Rps11 Immt Timm17a
Khdc4 Hadhb Gclm Ehd4 C13h1orf115 Luc7l2 Slc35f5 Palm2akap2 Ndufaf3 Tppp3 Tigar Tars2 Apln Prph Cxxc5 Coa5 Depp1 Zfp219 Kmt2b Pacsin2 Hspa5 Rps19 Fbxw11 Itgb1bp2 G0s2
Tmem126a RGD1561181 Igfbp5 Lhfpl6 Acp6 Ucp2 Plpp7 Atp5f1d Slc4a1ap Trim63 Spink8 Atp1b1 Folr1 Rtl8a Psma4 Rhot1 Akt2 Vim Micos10 Mrpl15 Rpl29 Rbpms2
